Organism: Homo sapiens
Source: Harmonizome dataset LINCS L1000 CMAP Signatures of Differentially Expressed Genes for Small Molecules
Set type: small molecule perturbation
Association: gene-small molecule associations by differential expression of gene following small molecule perturbation
Measurement: gene expression by L1000 assay

Increased expression (58):
- AKAP12 (A-kinase anchoring protein 12)
- ALDH1A3 (aldehyde dehydrogenase 1 family member A3)
- AMDHD2 (amidohydrolase domain containing 2)
- APOD (apolipoprotein D)
- ASPN (asporin)
- ATF3 (activating transcription factor 3)
- BANK1 (B cell scaffold protein with ankyrin repeats 1)
- BEX3 (brain expressed X-linked 3)
- CCL2 (C-C motif chemokine ligand 2)
- CD40 (CD40 molecule)
- CHI3L1 (chitinase 3 like 1)
- CKLF (chemokine like factor)
- CLGN (calmegin)
- COL15A1 (collagen type XV alpha 1 chain)
- COL1A2 (collagen type I alpha 2 chain)
- COL4A1 (collagen type IV alpha 1 chain)
- COL4A2 (collagen type IV alpha 2 chain)
- COL5A2 (collagen type V alpha 2 chain)
- COL6A2 (collagen type VI alpha 2 chain)
- COL6A3 (collagen type VI alpha 3 chain)
- CSGALNACT1 (chondroitin sulfate N-acetylgalactosaminyltransferase 1)
- DUOX2 (dual oxidase 2)
- EFEMP1 (EGF-like fibulin extracellular matrix protein 1)
- FGFR2 (fibroblast growth factor receptor 2)
- FOLH1 (folate hydrolase 1)
- FYB1 (FYN binding protein 1)
- GDF15 (growth differentiation factor 15)
- GPNMB (glycoprotein nmb)
- GREM1 (gremlin 1, DAN family BMP antagonist)
- GSDMB (gasdermin B)
- HOXC6 (homeobox C6)
- IFI16 (interferon gamma inducible protein 16)
- IGFBP5 (insulin like growth factor binding protein 5)
- IL27RA (interleukin 27 receptor subunit alpha)
- IL7R (interleukin 7 receptor)
- KRT13 (keratin 13)
- LEF1 (lymphoid enhancer binding factor 1)
- LTB (lymphotoxin beta)
- MAF (MAF bZIP transcription factor)
- MAL (mal, T cell differentiation protein (MAL blood group))
- MCUB (mitochondrial calcium uniporter dominant negative subunit beta)
- MDK (midkine)
- MEIS2 (Meis homeobox 2)
- MEOX1 (mesenchyme homeobox 1)
- MMP12 (matrix metallopeptidase 12)
- MMP9 (matrix metallopeptidase 9)
- NKX3-1 (NK3 homeobox 1)
- NPTX2 (neuronal pentraxin 2)
- NTRK2 (neurotrophic receptor tyrosine kinase 2)
- PALLD (palladin, cytoskeletal associated protein)
- PLA2G2A (phospholipase A2 group IIA)
- RAMP1 (receptor activity modifying protein 1)
- SFRP1 (secreted frizzled related protein 1)
- SLC1A4 (solute carrier family 1 member 4)
- SLC2A3 (solute carrier family 2 member 3)
- SRGN (serglycin)
- THYN1 (thymocyte nuclear protein 1)
- TIAM1 (TIAM Rac1 associated GEF 1)

Decreased expression (32):
- 1060P11.3
- AKR1C1 (aldo-keto reductase family 1 member C1)
- AKR1C2 (aldo-keto reductase family 1 member C2)
- AKR1C3 (aldo-keto reductase family 1 member C3)
- ALOX5AP (arachidonate 5-lipoxygenase activating protein)
- AREG (amphiregulin)
- CA1 (carbonic anhydrase 1)
- CA12 (carbonic anhydrase 12)
- CEMIP (cell migration inducing hyaluronidase 1)
- CLIC3 (CLIC family member 3)
- DACH1 (dachshund family transcription factor 1)
- EREG (epiregulin)
- GGH (gamma-glutamyl hydrolase)
- ID4 (inhibitor of DNA binding 4)
- KRT23 (keratin 23)
- LASP1 (LIM and SH3 protein 1)
- MACF1 (microtubule actin crosslinking factor 1)
- MAP3K8 (mitogen-activated protein kinase kinase kinase 8)
- MARCKS (myristoylated alanine rich protein kinase C substrate)
- MGLL (monoglyceride lipase)
- MS4A3 (membrane spanning 4-domains A3)
- NPIPB3 (nuclear pore complex interacting protein family member B3)
- OXTR (oxytocin receptor)
- PLAGL1 (PLAG1 like zinc finger 1)
- RHOB (ras homolog family member B)
- SCGB2A2 (secretoglobin family 2A member 2)
- SCNN1A (sodium channel epithelial 1 subunit alpha)
- SERPINB2 (serpin family B member 2)
- SLC24A3 (solute carrier family 24 member 3)
- SOSTDC1 (sclerostin domain containing 1)
- THBS1 (thrombospondin 1)
- TLR4 (toll like receptor 4)

Gene list: BRD-A74134989_Structure possibly contains amino acid derivative which is not supported in current version!_HT29_24.0_h_10.0_um
